# GSE234767,GSE234769 0 V 1 COCAINE HUMAN

Organism: Homo sapiens
Source: Enrichr library RummaGEO DrugPerturbations 2025
Set type: genes differentially expressed after treatment with a drug or compound
Resource: https://rummageo.com/

Up-regulated or higher (9):
SLC26A5, FBXO7, SLC7A13, DEFB131B, OR1K1, AKT1, BAHD1, CABP5, ELOVL5

Down-regulated or lower (15):
- BANF2 (BANF family member 2)
- CD1C (CD1c molecule)
- CT47A12 (cancer/testis antigen family 47 member A12)
- CYP4V2 (cytochrome P450 family 4 subfamily V member 2)
- DGKI (diacylglycerol kinase iota)
- FBXL18 (F-box and leucine rich repeat protein 18)
- GJC2 (gap junction protein gamma 2)
- MEIKIN (meiotic kinetochore factor)
- NHSL2 (NHS like 2)
- NYNRIN (NYN domain and retroviral integrase containing)
- PARVB (parvin beta)
- PDCD1 (programmed cell death 1)
- PRDM11 (PR/SET domain 11)
- PRKCA (protein kinase C alpha)
- TGM3 (transglutaminase 3)

Study: GSE234767, GSE234769
